# Cell-essential genes in HCC1419

Organism: Homo sapiens
Source: BioGRID ORCS
Library: Avana (CRISPRn, knockout, Cas9)
Format: Pool, negative selection
Genes scored: 17670
Analysis: CERES
Hit criterion: Score.2 (FDR) < 0.05
Study: Meyers RM (2017), PMID 29083409

To identify gene hits at an FDR < 0.05, ORCS estimated FDRs for the CERES Avana dataset using customized gold-standard positive and negative sets of genes. The custom positive set included genes essential in at least 90% of cell lines in both the CERES Avana dataset (PMID:29083409) and the 10 lines included in Bertomeu et al. (PMID:29038160). The custom negative set included genes essential in zero cell lines from one of the two datasets and in <=10% of the other dataset.

Hits (1566):
RAN, YRDC, PSMB3, TXNL4A, PSMA3, RPL37, BUB3, PSMB6, FARSB, EEF2, PSMD7, RPL23, VPS25, RNPC3, CCND1, KPNB1, CDC123, RUVBL1, PCNA, DDB1, SBDS, SNRNP200, CHMP6, TBC1D3C, RPAIN,
FAU, SNRPD1, ATP6V1B2, RPL12, SNRPB, HAUS1, PRPF19, WEE1, SARS1, PSMD14, SRSF2, POLR2L, SNRPE, DNAJC9, KIF11, CDC45, MYC, COPS6, LRR1, PSMB4, PPP1R15B, PRPF8, SF3A1, SMU1, EIF2S1,
PSMA6, RPL4, LSM2, HNRNPK, SRP14, SNRPF, AARS1, PSMB5, ZNHIT2, CDCA8, RACK1, PSMA7, DNAJC17, PMPCB, THAP1, YARS1, SFPQ, VCP, POLR3K, RRM2, CDK4, SNRPA1, CDC27, ZMAT2, SPC24,
ANKLE2, RPS20, NMT1, POLR3A, SRSF7, ZPR1, CTCF, LUC7L3, PFDN2, TOP2A, ESPL1, OSGEP, POLR2I, PSMA1, PSMD3, DPAGT1, COPB1, RPS3, SF1, GINS2, RPS13, CDC23, ATP6V0C, CCT3, POLR2J,
CHAF1B, BUD31, MED30, DBR1, RPL27, DAD1, PSMG3, ATP6V1F, SF3B5, MASTL, PCBP1, TFAP2C, RPS6, PRELID1, PSMC5, GEMIN5, XAB2, RUVBL2, PSMG4, ATP6V0B, RPS11, PLK1, INTS6, SF3B4, RPL9,
ETF1, EIF2B3, BRF2, CDC20, DUT, SNRPD2, ERBB2, RPL11, PAFAH1B1, PSMA2, CHORDC1, NEDD1, U2AF2, HSPA9, RBM22, PSMC3, GTF3A, ANAPC11, DONSON, RPL18, CDK1, ATP1A1, AIRIM, PRPF31, CDC5L,
RNGTT, CNOT3, PHF5A, PCF11, HSPE1, RPLP0, COPG1, CPSF4, TUT1, DHX37, RPS15A, RBM8A, CIAO3, POLR2C, DDX27, UBR4, DDX41, UBL5, CDK7, CHEK1, POLD3, CCT4, RABGGTA, CRCP, SAP30BP,
MIEN1, RBM25, ARMC7, POLR1C, CLNS1A, CRNKL1, ALG2, PPP1R2, MMS22L, SEC61A1, XRCC6, INTS3, POLR3H, RPS29, DDX56, NIP7, GPN3, NCAPG, MAT2A, EIF2B2, ELP5, RPS9, CLTC, RPL10A, WDR43,
SLC39A7, ROMO1, TRAPPC4, CHMP2A, PUF60, CAPZB, ARIH1, RPL19, POLE2, SDE2, NUP43, DTYMK, CENATAC, MARS1, SPC25, THOC1, DHX8, PDRG1, NDC80, ZNF830, GINS1, LSM8, TRAPPC1, ORC6, SMG1,
DTL, GUK1, DYNLRB1, CCDC86, PSMD6, RABGGTB, KCMF1, MVK, NUP93, RPL17, PTPN23, PRPF38B, PPWD1, SNAPC1, CDAN1, CWC22, CCNA2, PAM16, ATP6V1A, ST20-MTHFS, PSMD11, RPL7A, SRSF11, DHDDS, SNRNP27,
SOD2, YJU2, EIF5, RBM39, BIRC5, POLR2A, SF3B1, GINS3, MED11, UTP4, CDC6, XPO1, POLR2D, SBNO1, PPP1R8, MCM7, GSPT1, RPL24, EFTUD2, NUDT21, TIMELESS, RRM1, POLR2B, NEDD8, NARS1,
KARS1, TRRAP, PDCD2, LSM7, YARS2, RHOB, TBC1D3H, RPA2, PSMD4, RPS19, SF3B3, NCBP2, MRPL21, PSMA5, KTI12, TBCB, YKT6, BRF1, AFG2B, LONP1, SNW1, RPA1, RPAP1, WDR74, KANSL3,
NSF, SAE1, PRIM1, RFC3, MAK16, ADSL, NACA, U2AF1, WBP11, ATP6V1G1, NFS1, TNPO3, FOXD4, RFC2, GRB2, NUS1, MCM2, RPL3, RCC1, RSL24D1, RPLP2, QARS1, PSMB2, COPB2, SRSF3,
SEM1, SPOUT1, TSR1, RPL14, CENPW, SUPT6H, SLC7A6OS, POLR3B, SUPT5H, GPN1, DNM2, CDC16, RAE1, RPS8, EIF3E, RPS16, RPS25, AURKB, SSU72, ECD, POP5, NSMCE3, ZNF207, DDX47, INTS11,
RPP21, SSRP1, COPA, DYNC1H1, INCENP, IK, SMC4, TFRC, RPL31, PSMG1, SON, HEATR1, H3C15, ACTL6A, LTO1, GATA3, WNK1, CSNK2B, CIAO1, PSMD1, RPL7, BCL2L1, ALG11, SNAPC5, PSMA4,
WARS1, TRAPPC8, MDN1, COPS5, FIP1L1, SF3A3, EIF3I, PPP1R12A, URB1, GTF2B, BUD23, NUP205, TINF2, DDX55, MTBP, FBL, ARCN1, NVL, DHX15, PSMC2, MARS2, EXOSC8, EIF3CL, TTC27, TRMT112,
DPH3, KIF18A, CASC3, HSPA5, SDHD, CACTIN, SPCS3, TTC1, VARS1, POLR2E, DYNC1I2, EIF3B, TRNT1, SMN2, RPS27A, DDX49, IARS2, HYOU1, RACGAP1, TRAPPC3, EIF4A3, VPS41, CYC1, EIF6, PCBP2,
MRPL57, TCP1, RPS24, SNIP1, PAXBP1, POLR3F, KIFC2, CUL1, ANAPC4, VMA22, NOC3L, AQR, EIF3M, BAMBI, SOD1, SMG5, THOC3, H2BC11, TARS1, MIB1, SF3A2, RPS17, BUB1B, CLP1, TMED7,
GPN2, ERH, SF3B2, TANGO6, ELP1, RPS14, VPS13D, ATP2A2, ECT2, RPL5, HARS1, RPL32, CDCA5, SRBD1, POLE, PIK3C3, PMF1, CDK11A, TMEM258, TIMM10, EIF1AD, LYRM4, EBNA1BP2, HAUS5, SRSF1,
SYF2, COASY, SNU13, ZNF407, SNRPD3, ZFTRAF1, KCTD10, NDUFAB1, EXOSC4, DARS1, DMAP1, PRPF38A, WDR18, CPSF1, CDT1, NRDE2, ZBTB11, INTS9, RPN2, GMPS, SNRNP25, MFAP1, CHD4, NOP16, TOMM22,
SLU7, SAP18, DDX42, WDR12, WDR7, TBX3, NOP56, VHL, WDR75, NUF2, METTL16, RPP40, ANAPC2, NUP133, HDAC3, MIS18A, PAK1IP1, UTP15, USP36, NDUFB6, EPRS1, CFAP298, CIAO2B, CHERP, PELP1,
MRGBP, ELP3, POLR2G, SYS1, INTS5, SEH1L, NCAPD3, SNRNP70, MRPL33, VPS33A, PMPCA, NDUFA6, GRPEL1, AURKA, TAF6, EIF5A, RPS18, RPL35, VPS18, CDIPT, EP400, SPCS2, CTDP1, USP5, EXOSC3,
UBTF, ESF1, ATP6V1E1, GARS1, ATP5F1B, NAA50, TAMM41, TICRR, RBBP6, TTI2, RPS28, UTP20, SART3, ZBTB35, CCT2, CENPK, PWP2, PDCD11, ZNF217, AHCY, KIF23, ELP6, PRPF40A, HECTD1, FOXA1,
EIF3G, RMP64, SMC3, SMARCB1, CPSF2, NLE1, RPL27A, LAMTOR4, SMC2, UFD1, EIF3D, PSMC6, FNTB, NCAPG2, FMC1-LUC7L2, RBM38, TERF2, INTS7, XRN2, NOP2, ATP5ME, RPL26, MRPL49, NUDC, CHMP5,
PSMD2, COX7C, UBE2M, RPN1, HARS2, SGF29, WDR77, EIF2B4, MRPL53, SEC13, IARS1, DHPS, DCTN3, RGPD6, SDHB, POLR1A, HNRNPC, SRP72, CDC7, GPS1, MRPS11, MRPL38, CNIH4, NOL6, ACIN1,
RBM17, CARS1, EEF1G, NUTF2, SMG6, RPL23A, SUPV3L1, URM1, NELFB, TAF1C, PABPN1, PGD, ZSWIM7, ARL2, PPP6C, RPS12, TUBG1, EXOSC6, KIF14, BANF1, NUP85, CHAF1A, PAF1, HAUS8, RPS3A,
MRPL13, GTF2A1, IMP3, PRPF3, DNM1L, YBX1, EIF3A, SS18L2, NAPA, RRS1, PTPA, UBAP1, FAM86B1, NIFK, PRMT5, NPLOC4, MTREX, WDR55, PNPT1, KRAS, SNRNP40, DR1, NFYC, TPX2, BORA,
RPL36, BYSL, CDC37, TUBGCP2, CHMP4C, ATP6V1H, TTI1, NOB1, TBCC, RPA3, MRPS23, POLR3E, HINFP, WDR5, ELOB, DNAJC11, RPL8, DLX3, TUBB, PFDN6, EIF2B1, PI4KA, CWF19L2, MTOR, COX17,
NMD3, DDX18, DENR, VPS51, SRPRA, ISCU, TONSL, NXF1, KLC2, DHX33, SNAPC3, HSPD1, PRPF4, UXS1, THOC7, ESS2, POLR1F, KMT2D, NOC4L, RAB10, KRTAP5-7, AKIRIN2, RPL18A, SNAPC2, BIRC6,
BDP1, IPO13, UQCRFS1, NOP58, EIF3H, MRPL16, TOPBP1, MRPL10, PSMD13, TRPM7, PDAP1, SACM1L, H2BC13, NRBP1, TAF8, SCAP, DDOST, TRIAP1, TAF7, PABPC1, POLD1, CYCS, CDK9, PSMC1, ALDOA,
HIRA, DCTN6, CENPN, ARGLU1, RPL13, AFG3L2, TRAIP, URI1, MRPL43, DDX54, MED9, LSG1, STX5, KIN, RIOK2, CTU2, RPL38, HAUS6, CCNH, ISCA2, TADA3, CIAPIN1, ACTR2, RBM48, SRRM1,
ACTR8, RPAP2, GGPS1, FBXO5, TAF5, UROD, MVD, RCOR1, RBM28, FEN1, TSG101, NRF1, IPO9, VMA12, SNRPC, MOCS3, RAD21, NEUROD2, MCM4, UTP3, PRPF6, LSM3, MRPL39, MRPL27, MRPL12,
RPLP1, PFN1, NUP54, EIF2B5, PPIL4, PHB2, KRABD5, COPS8, OIP5, CMPK1, DDX24, ISY1, UBA2, NDUFB10, MCM5, MED6, CNOT1, TARS2, ATP5F1E, BRIX1, MED8, ELAC2, SRP19, CSTF3, TXN,
POLR2F, AP2M1, MRPL18, NOP10, RBM42, COQ4, CDC42, KRR1, BUD13, RRP12, MMS19, EEF2KMT, FCF1, RBBP5, RPL15, NDUFS5, POLD2, GLRX5, MIS18BP1, MRPS34, EP300, JMJD6, ESR1, ALG1, LETM1,
NOL9, PSMB1, MRPS7, MAD2L2, COG3, CCDC174, NCBP1, CKAP5, TIMM13, NELFA, ERBB3, BARD1, NUP88, TBCA, GINS4, LSM12, SNRPG, PPP1R11, NDUFB8, BAP1, EIF4A1, MED17, CSE1L, ELL, H2BC14,
PYROXD1, CFL1, NCAPD2, ZGPAT, ZNF574, PAGR1, TELO2, FDX1, POLR1E, NHLRC2, SETD1A, USP8, CEP43, NPAT, OGDH, ANAPC5, NOP14, SMARCE1, HMGCS1, CSTF1, ZZZ3, PHAX, CHMP7, LIAS, COQ2,
SYMPK, YJU2B, POLR3C, POLR2K, COG8, UPF1, SNUPN, BCAS2, KRI1, POLR2H, RPRD1B, TSC22D2, EIF4G2, DDX10, CNOT2, ANAPC1, PSMG2, CTNNBL1, RPS23, GNL2, INTS1, COX5A, RPL6, CHMP3, CENPT,
WDHD1, RNMT, LRPPRC, SNRNP35, THAP11, LSM6, UFM1, SART1, PC, HSF1, AP1G1, NOL10, SPDEF, BMS1, PET117, CHCHD1, EIF3F, VPS28, GPAA1, MRPS5, H2AC20, KANSL2, RNPS1, AP2S1, EWSR1,
HYPK, PRMT1, MYBBP1A, RPS2, YPEL5, HNRNPU, MCM3AP, H2BC6, BECN1, MRPS6, COA7, GOSR2, H2BC4, NOTCH2NLA, COX5B, NUDCD3, SRP9, NDUFB4, ACTR1A, EEF1A1, RARS2, NAE1, SUPT16H, YEATS2, WAC,
ADNP, IMP4, TIMM44, TPR, GLE1, ZC3H18, EXOC8, TOP3A, NAMPT, H2AZ1, RRP15, CHMP1A, HAUS4, INS, THOC5, PPP4C, LAMTOR2, INTS12, WDR48, NDUFAF3, STRAP, UPF2, CDK13, WDR1, MLST8,
INTS4, DHFR, COPZ1, PGS1, RAB6A, SRFBP1, NFRKB, AFG2A, ACTB, RPL17-C18orf32, RNF20, TFIP11, CEP192, NSA2, NUP98, ATP5MF, MED22, PHB1, NAT10, RPTOR, NUP62, SFSWAP, VIRMA, ZMAT5, SMNDC1,
BCAS4, ELP2, SRP54, HAMP, GTF2A2, JAZF1, GTF2E1, TOMM40, RPP30, SLC25A3, PLA2G10, ANLN, DCTN5, MICOS10, TSPYL5, HOXC10, TARDBP, ATP5F1D, POLR3D, MRPS21, LCE1C, NMNAT1, LTV1, COX11, MRPS16,
VPS37A, NHP2, MRPL35, DDX23, EMC7, FLII, COX6C, TUBB8, TUBGCP5, RAD51D, UTP23, KDM2A, NAA15, TEX10, CASS4, PFDN4, METTL3, SRSF6, CIT, SKIC8, HMGN2, NUP107, DPM2, SEC61G, GRWD1,
PPP1R10, ING3, CENPH, PRRC2A, FXN, TSEN54, RTRAF, UQCRQ, NDUFA11, TBP, RBBP8, CINP, GBF1, ACTR6, MRPS22, AHCTF1, GNB1L, TIMMDC1, PPARGC1B, PCID2, ADRM1, RPAP3, GTPBP4, POLA2, INTS8,
RBAK-RBAKDN, TADA2A, NPIPA1, PREB, CHMP4B, WDR46, NSMCE2, CEP131, PRC1, RSL1D1, OSBP, PSMB7, GTF2F2, CFDP1, UBR5, RPSA, FAF2, MRPL15, STX4, EMC1, ABHD11, TPT1, EPN3, NCAPH2, DNAJC8,
NDUFS1, PES1, CCT6A, PDCD6, DNAJA1, YEATS4, PPIH, EIF1, PYM1, MED4, XRCC3, ATP5F1C, FGF10, UBC, TOB1, COPS4, U2SURP, MRPS24, DHX36, BRD4, ANKRD49, RPS27, IPO7, MEPCE, HGS,
NAA20, MRPL14, PTCD3, SRSF10, PPIL2, HOXB9, CLSPN, DDX51, PPAN, BCLAF1, TFAP2A, RRN3, PFDN1, IPO11, ZNF511, ABCF1, TOR2A, GMPPB, POTEG, SLC39A10, DDX20, NUDT4, SCNM1, MRPL9, NDUFA8,
RTCB, HMGCR, USF2, RABIF, KRT10, RPE, RAD9A, C8orf76, RRP7A, MRPL41, APC, NUP155, DPF2, UBA3, CPSF3, CCT8, HYCC2, GNAS, TBL3, UTP11, EXOSC10, EMC3, STARD3, SRPRB, CDC26,
QRICH1, SEC61B, NOL7, GLRX3, RBM14, VPS39, MRPS30, TSEN34, GGTLC2, BRCA1, ZBTB17, TGS1, LSM4, ALG14, NPBWR2, OR5K2, RICTOR, HAPSTR1, UBE2N, TP53RK, MARCHF5, ARL4D, CHCHD4, DDX59, TBCD,
TRPS1, TICAM2, MRPL4, SUGP1, PPIL1, SLC2A4RG, UQCRH, TRA2B, COX4I1, RNF139, RAB11A, SEC16A, TRAPPC11, NFYB, GTF2E2, PLRG1, PPP1R7, METTL17, OR1D2, NDUFC2, AZIN1, YTHDC1, WDR24, MAGOH, ALYREF,
PDCD7, NUP214, ANAPC15, INTS2, FARS2, CCNK, RINT1, MTRNR2L3, RANGAP1, CDK2, MRPS14, MST1, RTF1, CCDC59, SF3B6, VMP1, UBE2Z, SLC35B1, SENP6, NDUFAF8, FPGS, RUMY2, OR4F4, TSEN2, PIK3CA,
FARSA, MED10, SHARPIN, DNAAF10, TRAPPC5, USPL1, SDHC, DCLRE1B, PKM, SCFD1, ST20, MOK, NDOR1, EFL1, THG1L, UBA5, EXOSC2, GET3, NUCLEOLIN, ZNF559, CNOT9, MNAT1, RBM19, LARS1, C8orf82,
PABIR1, PROCA1, SRCAP, NDUFB9, RIOK1, RANBP2, STX18, GTF3C6, GEMIN4, ATP6V1D, ORC1, BANP, POLG2, ICE1, MRPL45, RPF1, BUB1, MAU2, RNF40, PARD6B, OSTC, UCHL5, POLR1B, GET1, ERAL1,
COPE, IFITM3, RFT1, NIPBL, CCNF, H2AC8, EXOSC5, TOMM20, UBE2I, PTPMT1, GJA3, PSMC4, PPP6R3, SCD, TIMM23, TADA1, AURKAIP1, RFC5, MRPL55, ARFRP1, DCTN2, RNF168, WDR3, MRPS18B, CENPX,
EEF1B2, TSFM, YME1L1, NDUFB2, TXNL4B, COPS2, XRCC5, NSMCE1, ZNF676, PARP10, ILF2, TLN1, NUP160, KAT5, TLCD1, ATP5PO, MCM6, CTBP2, CTR9, GTF2H4, UQCRC2, SLC25A10, ZNF652, CCNL1, HMBS,
FNDC10, NOM1, FYRD1, ACO2, MRPL51, RAD51, COPS9, MRPS28, SPAG4, MRPL48, EXOSC9, KRTAP4-2, PSMD12, MAP1LC3A, TYW2, DDX46, DNM1, NEMF, SMCR8, RPP14, GFER, TUBGCP4, PFDN5, PIK3R4, H2AC11,
MPHOSPH10, HDAC4, EPC1, E4F1, CFD, ACTR10, SUMO2, MRPL19, GNL3, PPAT, ZC3H8, AARS2, XYLT2, NASP, ACTR5, BRMS1, MRPL37, H2AC4, LPA, NDUFA2, SCAND1, OPA1, TAF1D, DHX16, PTPN11,
NIPAL2, NKAPD1, MRPL17, WDR25, DERL2, NDUFS8, DNAJA3, SNRNP48, ATP5MG, ZNG1B, CENPE, OR1E2, EMC4, MANF, MRPL32, SGO1, TCAP, GFM1, SERF2, ZNF492, RAB5IF, MTPAP, SLC3A2, MRPL36, GSTT2B,
KAT8, YY1, METTL14, MRPL58, EPC2, THAP12, KRT8, RBM47, HSPE1-MOB4, COX15, DPH2, GTF3C5, PDE12, ZNG1E, SLC38A2, TUBA1C, FANCF, BOP1, RAB4A, LIN54, FAM86C1P, DLG1, CRLS1, NFKBIE, TAF6L,
OR4K1, OR1J1, POLR1H, NSD1, IPPK, BCDIN3D, ATF4, CCNB1, RAI1, ISG20L2, MRPL1, UBE2C, RNF4, NAPG, PRELID3B, CHRAC1, PNN, LKAAEAR1, MRPL34, WDR26, ARGFX, EXOSC7, AATF, COPS3, H2AC12,
HSD17B12, CUL2, DPM1, ANKRD20A2P, ZNHIT3, TRMT5, NOL12, C8orf33, SAMD4B, SNAPC4, EXOSC1, SRP68, RPL37A, CDC40, MCMBP, BRAT1, TAF4, CDC73, AASDHPPT, RAB7A, ADSS2, PGAP3, TMX2, KAT7, RPIA,
YWHAZ, RCL1, KRTAP5-9, MRPS9, SASS6, VPS29, LCMT2, OTOP1, NDUFS2, RPL34, 729574, SLC52A2, SGCA, HAUS3, SLC33A2, HEXIM1, STT3B, METAP2, FAAP20, ERCC2, SRRT, TUBGCP3, PNPO, CLPB, PCNX3,
FAM25G, HNRNPM, TMA16, SMG8, COX10, RPL36AL, H3-3A, RFK, MAP3K11, DOHH, RPS15, MYBL2, ZNG1C, SNF8, MZT1, DPPA5

Cells: HCC1419 (Cancer Cell Line)
Setup: Timecourse, 21 Days
Phenotype: cell proliferation
